Gene list: MORN2
Species: Homo sapiens
Database: Harmonizome dataset LINCS L1000 CMAP CRISPR Knockout Consensus Signatures
Description: MORN repeat containing 2.  (NCBI Entrez Gene Database, 729967)
Link: https://ncbi.nlm.nih.gov/gene/729967
Set type: gene perturbation
Association: gene-gene associations by differential expression of gene A following perturbation of gene B
Measurement: gene expression by L1000 assay

Increased expression (249):
KRT14, CXCL10, CP, SNAI2, H2BC12, SERPINB2, CXCL13, H1-2, GADD45A, MMP1, KRT17, CLEC2B, IFI27, KLK5, RAMP1, S100A2, CHIC2, VEGFA, RNASE1, FN1, H2AC6, EMP1, APOBEC3G, CLEC3B, CNN3,
IFI6, KRT5, PTK2B, CMAHP, NEAT1, EMP3, HNMT, TAX1BP3, GPNMB, WT1, FGG, PLK2, RND3, REXO2, PTN, AAMDC, PEG10, IDO1, H2BC5, CXCL11, FGB, FCGR2B, NUSAP1, WASL, MPC2,
SERPINH1, GALNT1, STK26, PRSS23, TRIB2, GTF2B, IGFBP1, COL3A1, FKBP11, NUPR1, CXCL9, C2, INHBB, CDKN2A, NT5E, CTSH, THAP12, CCNG2, CPM, RGS4, SMAD7, RARRES2, SLC20A1, RTP4, GLRX,
HMOX1, METTL5, AKR1C2, BAMBI, SMPDL3A, SPON2, GZMA, SELENOP, ACSL4, DUSP14, CTSK, EMX2, PCLAF, ANXA4, CCL20, ASS1, PAPSS1, ALDH3A2, TYMS, SMURF2, XCL1, DEGS1, S100A4, EGFL6, BCHE,
TMEM14A, SPINK1, ALG8, TPST2, PLAAT4, SGCB, PLAAT3, TDO2, DDIT3, IFT25, TNFRSF12A, PLD3, TSPAN4, EXT1, KRT16, FMOD, VCAM1, GJA1, TMEM126B, S100A14, THY1, MEA1, KRT6A, CHI3L1, CTBS,
KDM6A, MAGEA3, RIT1, UVRAG, NPC2, DSP, TGFBI, CCN3, PCK1, PIEZO2, GAS6, RAB38, SEC24A, SLC38A6, SSX1, LIMS1, KRT23, LGALS2, RGS2, CCL4, RGL1, TRAPPC8, FGA, H2BC9, SKIC2,
C21orf91, OGT, OSBPL3, FKBP1B, SERPINF1, C5orf15, MYCBP, CAMK1, IFI44L, DEFB1, LYRM4, CPSF4, GTF2A2, LIF, CCL18, AIM2, GPR88, SCN3A, MMP10, PDGFC, PICALM, LRRC40, TIMP3, HP, ATP6V1F,
POLR2L, AMOTL2, SFN, CLTB, NCDN, CCL13, PSMG2, CFB, TUBB2A, VKORC1, RSF1, HTRA1, CD9, SPRY1, ENC1, AP3S1, MPHOSPH6, SLPI, C1GALT1, ST6GAL1, LMNA, MGAT2, GNG10, MYC, UAP1,
SNX10, FGFR1, PTS, MEST, MTX2, COXFA4L2, STC2, DUSP11, SLC2A6, PNOC, ANKRD12, COL5A1, PRDX4, C4BPA, BTG3, MMP11, TMEM45A, DNAJA3, CTSD, PLA2G7, CAPN2, LPAR6, TES, KCNJ8, NOTCH1,
AHR, FAM110B, GOLT1B, KRT15, SUGCT, BCL10, ALDH1A2, IFI44, FLOT1, MIR22HG, ABCG1, CD58, MOSPD1, BPGM, FTH1, NXT2, MAFB, SH3BP4, IFITM3, UROD, CHAC1, MMP9, TRMT112, MAF

Decreased expression (250):
MAP7, STXBP2, TFF1, S100P, HBB, EEF1A2, CXCL12, NTRK2, NEBL, PBX1, IKBKE, TCIM, KCNJ16, PRPF4, TCN1, SORL1, BHLHE41, FHL1, CSGALNACT1, MYBL2, DPYSL3, ALCAM, MAP3K5, SSBP2, ABLIM1,
PCSK1, PDE4B, ADAT1, AUTS2, MPO, SFRP1, AGR2, SLC12A2, PADI2, TNIK, FBP1, DLK1, METRN, LTF, FGFR3, IFRD2, SPARC, CLU, SET, ASCL1, PTCH1, ATP1A2, BSPRY, RASSF2, LYZ,
ERAP2, SERPINA3, TSPYL5, SPRR3, GALNT7, COQ8A, TPM2, NLGN4X, MBD1, OPHN1, ZBTB18, MKNK2, PDE8B, CPE, RPS6KA1, DLST, INSR, SORBS1, TNNC1, CEACAM5, NKX2-1, TESC, DDR2, IRX5, MYH11,
FBLN5, RAD23B, GPM6A, H1-10, DES, THBS4, SH3GL2, BRCA1, LGALS13, EXO1, MKI67, ECPAS, MMP3, ALDH5A1, PLP1, PCSK1N, EPB41L4B, CXCL5, SNCA, DHRS3, ADGRE1, OLFM1, GPD1L, LDB3, ASF1B,
MGLL, EEIG1, GNA14, ADD3, BCLAF1, RPS6KA2, FOXE1, PRDX2, SYNM, S100A12, HMGCS2, U2AF1, DDX21, BMP6, PCDH9, ACAT2, BMP7, VIPR1, BMP4, SRPX, LIMCH1, WFDC1, PRKACA, UGT2B28, RETREG1,
ESRP1, PLN, LGALS3BP, ID4, SVIL, FABP7, MYO5C, HSPD1, AQP3, SYNE2, HNRNPU, CHD7, ZNF185, PDLIM3, CDCA3, PMP2, DUOX2, LCP1, MTUS1, MS4A3, HYOU1, SYK, ELANE, PRKCA, ATP10B,
F3, MYBPC1, SPAG5, MCF2L, IL2RG, CLIC3, RAD51, PLIN3, KRT20, TRIM14, RAB25, KRT13, SLC22A4, TG, KIF2C, COL9A3, FLNA, DIXDC1, C7, CADPS2, SORBS2, HIP1, GNAQ, CYBA, TPD52L1,
SLC5A6, FMO2, SPOCK2, RNASE2, AQP1, NFIB, ADGRE5, MARCKS, GINS3, ACAA1, PSAT1, CHGB, MYH2, CNN2, GRIA2, LRP4, PDZK1IP1, ITGB3, CAMP, PEBP1, TAF15, ANXA3, MAL, TCEAL2, STK10,
BLTP2, TFDP1, PACSIN3, LRRN3, PRUNE2, RNASET2, SHCBP1, DHTKD1, MLXIP, WNT5A, NQO1, SHMT1, GNAI2, PPBP, TMBIM6, CRISP3, CLC, NR2F1, HSPA5, RAB11FIP1, TIMP4, SLC1A1, SEC61A1, MID1IP1, FLOT2,
LAPTM5, TMEM47, NIBAN1, ETFB, FPGS, SNAP25, CDS1, NCBP1, ADCY3, RUVBL1, PLK1, TACC1, GUCY2C, TNFSF13, OAZ1, OLFM4, GRAMD1B, PSAP, GPC3, IL6ST, TFF3, DHRS2, SLC4A4, RBM38, KIF18A
